Organism: Homo sapiens
Source: Enrichr library LINCS L1000 Chem Pert
Set type: genes differentially expressed after treatment with a drug or compound
Resource: https://clue.io/

Up-regulated or higher (120):
ADIPOR1 COPZ1 RASA1 SLC14A2 ADARB1 RIPOR1 HAVCR1 EPHA3 MTMR7 ARIH1 ABHD2 ANKEF1 NPY PLEKHM1 CMPK1 BMP10 C2CD3 ADM CAMK2B CDYL FUS GLIPR1 DKC1 HRH4 CHMP6
MINDY1 EPOR GOLGA1 ABCA5 STUM MAP3K4 PIK3R3 TFCP2 CCT6A ACAT2 KDM5A DLGAP4 B4GALT6 CACNB2 C1QA PLXND1 PROS1 ZNF862 CACNA1D CDK10 CDK13 HMOX2 APBA1 C1QB CTSS
CCDC59 EDA2R ARFGAP1 CDKN2A GHR NOL3 ZNF586 DTNA BHMT2 AAGAB CPED1 EPS8L1 NPPB DMWD ZNF813 CD44 ATP6V0E1 NR0B1 RETREG2 NR0B2 TOR1A HESX1 CD58 CCR1 CA5BP1
DCTD CARMIL1 CDC40 CREBL2 NFKB2 GSTA4 RASGRF1 C1orf35 MELK ASB4 C9ORF38 CLEC16A AKAP9 AFF1 CYP51A1 MTF2 NPHP4 TCP10L3 ARHGDIA EMG1 DNAJC7 ANXA7 NFIB C6orf62 CRIM1
ADAM17 IGHM LAP3 CLDN15 CHIT1 HSPH1 HPRT1 CCKBR GAPDH CALM1 FBXO24 SLC5A6 C11orf71 FRS2 CPNE3 ARL4C ETV2 ABCA6 HADHA PAGR1

Down-regulated or lower (170):
FOXM1 ARHGAP32 CDC25B CASP1 MSH6 DHX34 IER3IP1 APOBEC3G ABCE1 CCNP MFNG COA1 BRF2 PTPN13 NPR2 CBL APRT FAM222B CDHR1 AICDA STAMBP CAV1 PUF60 BET1 NUCB2
BLCAP FXR1 CCNT2 CD27 COL11A1 COL10A1 BTG3 ADARB1 FERMT2 APOC4 ID3 CNOT6 BAHD1 KCNA6 CNPY2 HAX1 FAM162A BOLA1 ASGR2 IGF1R GTF2H5 BIRC3 TCF12 POP4 SRC
CRK GYG2 ETHE1 ETAA1 FRMPD4 IL16 H2BC12 ERLIN1 ASB9 ANAPC5 TOP2A GABRR2 VCL CRISP3 C1QBP NOX5 PGRMC1 DEFB1 HBB CALY EAF2 CFLAR LMF2 GAPVD1 CHRNA4
ECPAS HOXB8 CILP HLA-DQB1 SNCA OXA1L CACYBP DNAJC9 DNAH9 HEG1 ALX3 ADGRE5 NPBWR2 NTRK2 RITA1 CLCA1 BICD2 ATP8B2 ACSL5 AJAP1 KIF20B DCAF8 CPPED1 ILK CHMP2B
NOX4 CLEC7A ID4 COPE POU2F2 TMCO1 RPL39L COL16A1 PIGB CALCA UBE3B GAPDH ALDH6A1 MEST GPAA1 SHB CYP1A1 KIFBP ITIH4 BRCA2 CALM1 TIMP3 CLINT1 NKAPD1 AASDHPPT
CRY2 AKT1 CAD ATP6V1C1 FAM163A GFPT1 ARHGAP33 MTFR1 BCLAF1 APPBP2 PLSCR1 GM2A KRAS KIF1C CALU FBLN1 MVB12B ASPH EIF3G FAM13A PPP2R5D AQP8 SGF29 EIF3M COCH
FGA ALDH1A3 QKI BHLHE40 GRID2 GPR137 TSSK2 CRIPT EIF5A HNRNPA3 CREB1 IL22RA1 RUVBL1 PPID BAZ2A CRYZ CDKN2D C1orf56 TPD52L2 CALML5

Gene set: CPC015 NPC 24H-trichostatin a-10.0
